Gene set: GSE151612 0 V 3 PRACINOSTAT HUMAN
Species: Homo sapiens
Database: Enrichr library RummaGEO DrugPerturbations 2025
Study: GSE151612
Set type: genes differentially expressed after treatment with a drug or compound
Resource: https://rummageo.com/

Up-regulated or higher (299):
ABCA5, ABCC5, ABCD2, ACAA1, ADPGK, AFDN, AGR2, ALDOB, ALKBH4, ANKRD13B, APBB1, APLF, ARHGAP18, ARHGAP9, ARID3C, ARPC1A, ASTN2, ATP5MF, ATP6V0D1, ATP8B2, AUTS2, B2M, B4GALT6, BBX, BCL9,
BET1, BMP3, BMP7, BOK, BOLA2-SMG1P6, BTLA, C19orf25, C20orf96, CAMK1D, CAMK2N2, CAMKK1, CASKIN2, CCDC184, CCM2L, CD1D, CDKL5, CEMP1, CFAP141, CHD4, CHD7, CHST11, CHST15, CHST2, CLCN5, CLIP4,
CLTCL1, CNGA1, CNPY2, COMMD4, CORO1C, COX5A, CTTNBP2NL, CXCR5, CXXC1, DACT3, DDTL, DGAT2, DMKN, DMXL1, DNAH11, DNAJC12, DNMBP, DOP1B, DYRK4, DZANK1, EDA2R, EHD4, EIF5A2, ELL2, ENAH,
ENC1, EPHB6, ERN1, ERV3-1, FA2H, FABP6, FAM151B, FCGR2B, FGFRL1, FNDC3A, FRMPD3, FSTL1, GAB2, GABRB2, GAL3ST4, GARNL3, GIPC1, GLI1, GLIS2, GM2A, GNA12, GPR4, GSPT2, HAPLN3, HDAC11,
HEXA, HLA-DQB2, HMGN3, HOMEZ, HOXA7, HOXC4, ID2, IFNGR1, IFTAP, IL18RAP, IL7, INAFM2, INF2, IREB2, ITM2B, JADE3, JAG2, JMJD7-PLA2G4B, KCTD21, KIAA0513, KIF20B, KLHL25, KLHL5, KLLN, LAMC1,
LGR4, LMAN2L, LMTK2, LOC102724023, LPGAT1, LRRC37A3, LSM8, LSR, LTK, LYSMD4, MAB21L1, MAP6D1, MAPK8IP1, MAPKAPK2, MAPKBP1, MARCHF8, MARS2, MBD1, MBOAT2, MCC, MCF2L, MDH2, MED4, MGST3, MINAR2,
MMP11, MOXD1, MRPL23, MRTFB, MTURN, MYH11, NAB1, NBEA, NCEH1, NDUFB4, NECTIN2, NELL2, NEO1, NIBAN3, NLGN2, NR6A1, NUDT16, NUTM2E, OAZ2, OCRL, ORMDL3, OTUD5, OVCH1, PABIR1, PAH,
PAIP2B, PARP6, PAX8, PBX1, PCDH9, PDAP1, PDCD4, PDIA5, PFKFB4, PKIA, PKM, PKN1, PLBD2, PLCXD2, PLET1, PLGLB2, PODXL2, POLR2J, PPM1E, PPM1J, PPP1R26, PRMT2IP, PRR15L, PTEN, RASAL1,
RB1, RBFOX2, RCAN3, RELCH, RGCC, RGPD1, RGPD2, RGS16, RIC3, RNF181, RNF215, RPS6KC1, RUBCNL, SAMD9, SCAMP5, SCAPER, SCGB1D1, SERPINI1, SESN1, SH2D5, SIGMAR1, SKIC8, SKOR1, SLC12A6, SLC38A12,
SLC6A5, SLCO5A1, SMIM14, SMIM29, SMUG1, SOBP, SOCS5, SORBS2, SOX9, SPARCL1, SPINT1, SRD5A1, ST14, ST3GAL2, STARD13, STARD5, STARD9, STK17B, STOML1, STX1A, STYXL1, TBC1D2, TBC1D2B, TBC1D4, TBL2,
TCL1A, TEX19, TFDP2, TLR7, TMCC2, TMCC3, TMED5, TMEM132A, TMEM205, TMEM39A, TMEM62, TNFSF8, TNS2, TP53BP1, TP53INP2, TRAK2, TREM1, TRIM3, TRIM32, TRIM4, TRIO, TSLP, TTC39C, UBE2F, UBR1,
USP35, VPS39, WDR17, WDR7, WDTC1, WNT8B, YWHAG, ZBTB20, ZC2HC1A, ZHX3, ZNF117, ZNF138, ZNF232, ZNF304, ZNF385A, ZNF415, ZNF438, ZNF554, ZNF555, ZNF655, ZNF658, ZNF671, ZNF804A, ZNF860

Down-regulated or lower (388):
ZNF223, DOCK11, IER2, HOXA9, TAF1D, RPUSD4, NFATC1, KCNK6, RAB25, RSRC2, IMMT, S100A11, ZNF606, PSPH, PCBD1, RAD23B, ZNF615, MTHFD1L, PHACTR2, ADCY8, RGPD8, FUCA2, S100A6, ARHGEF33, MRPL45,
MICU3, AIF1, GALNT2, TARBP1, TBC1D8B, TDRD1, NIBAN1, TLCD3A, TRIM14, TMEM268, WASHC1, ZNF793, ACLY, ATP1B1, IL18, TRIM41, ABCB10, GSG1L, DCTD, NEXN, BRWD1, IKBKB, AKAP10, SMIM33, NAPRT,
DDHD2, UCK2, TGFB2, PTPRC, RIC8B, AK5, AP2B1, DRC9, KLF11, TYROBP, DARS1, PTPN20, PPM1M, PHTF1, ZNF350, SUMO2, JADE1, STAM2, RAB4A, ZNF649, ANXA11, OTUB1, C9orf50, PHF8, USP44,
GSTM1, STPG3, ARHGEF26, ZC3HAV1L, SFXN4, RBBP4, UBXN10, ADAM23, TLR2, MEMO1, RNASE3, ZNF492, SH3RF3, B3GLCT, CCDC106, C19orf12, EIF3A, METTL8, H1-0, BEX2, IFT74, SYNE1, ID1, HSBP1L1, MYADM,
HACD4, SIAE, ZNF835, KCTD3, TM6SF1, UGGT1, GSTM5, SLC35F2, YBX3, TET3, GSTP1, MAN2A2, MTIF2, FBXO6, SMYD3, ZIM3, C8orf82, DGKE, CIBAR1, USP7, TPM2, EIF2S2, TARS1, PRELID3A, SNX5,
YARS1, ZFX, PJVK, TATDN1, HOXA10, RUNX1T1, PI4KA, C1QTNF12, EGLN1, C5orf22, ZFP3, PRAC2, PIGU, NKX3-2, CEBPD, SELENON, NFKB1, TOX4, TMSB15B, CLPX, CDK5R1, TCERG1, HSDL2, HLA-DRB3, NBPF4,
JMJD8, SDR42E1, ZFP64, PKLR, ENTR1, ARL10, TRMT2B, MCCC1, LRIG3, HECTD1, FZD8, LMCD1, GPR137B, ALG8, ALDH5A1, ACADS, PARD6A, NR1I2, ZNF418, XRCC4, RAB34, CFAP97, ZNF222, TAOK1, METTL21A,
MAP1LC3C, ZNF503, GYPE, TIRAP, INA, ZNF595, DFFB, PCBP4, PHF11, XIAP, TCEAL1, INPP5F, PLAGL1, ACOX1, COIL, IFI44, MSL1, SOCS6, TMCO4, MAN2A1, MTR, HIRIP3, SQOR, ZNF449, CARD8,
IL13, HERC6, ZPLD1, NCOA2, NLRP4, HENMT1, INO80D, PCDHGA12, ARHGAP31, TMEM254, ZNF619, BCL2L2, ACOT2, SLC66A3, NIT2, STOX1, STK10, RIBC2, PDE7B, SLC43A3, SHISAL2A, EML6, SRSF4, NALF2, MTCL1,
ATN1, TTC27, ANKLE2, QNG1, NAP1L5, COX10, WDR90, NAXD, MYPOP, TYR, CCDC12, PRORP, RNASET2, ZNF879, WRAP73, FADS2, RAMACL, VILL, NME4, SNPH, FBXO2, OGT, ITGB8, CDO1, VWA2,
ITPRID2, MKS1, ZMYND11, ANP32B, PTPRA, HMGXB4, ECPAS, MAST2, CASP6, USP40, MSRA, TMEM87B, LARS2, ZNF256, HMGN1, ABHD18, NPEPPS, ZNF491, INPP1, TREML4, ZNF577, CACNG5, FBXO4, STAG2, PHKA1,
CPT1C, NLRP13, TEX9, MRPL24, VPS35L, STK38L, PDK3, TPD52, ARHGAP44, C2CD5, STXBP3, TMEM216, PCED1A, AURKC, KAT2B, KLRK1, ICE2, QPCT, SLC6A6, CALHM6, OR4C6, HMBS, NRBP1, TMEM44, RCC2,
TAPBP, APOC2, USP11, CNNM3, MSL3B, AVL9, ZFP37, ANKRD65, HSPA1A, ESD, TNFSF13, HOXC11, CCND1, BTNL9, TNFRSF18, UGGT2, PTPDC1, ZNF496, GLI3, MORF4L1, ZNF300, IGF2BP1, FA2H, HLA-DQA2, MIXL1,
ATP6V1E2, WDR41, SLTM, CAPZA1, SNX7, CGAS, CTCFL, CEP104, CMTM4, DDX6, IRAK1BP1, KDM2B, ZNF114, ECHDC3, TCTN2, ZNF621, FOXD1, LY6E, TMIGD3, TCHP, NFS1, PCK1, CD58, TUBB4A, TOR1AIP1,
RETSAT, LOXL2, FAIM, NIPSNAP2, CACNB4, ANAPC1, EPS15L1, SERPINF1, CFAP126, SCIMP, EIF2S3B, PPP1R3D, DNAJA4, OSTF1, B4GALT2, PAN3, TK2, SSBP2, SPIN3, CPXM1, MCAM, FUZ, RAB11FIP3, ARMCX5, IARS2,
LRCH3, GBA3, CPT1B, FES, RIGI, UEVLD, YWHAZ, GALC, EIF3E, DNAAF4, COL5A1, KIFBP, NAA25
